# CRCGN010_HEPG2_24H:L18

Organism: Homo sapiens
Source: Harmonizome dataset Carcinogenome Chemical Perturbation Carcinogenicity Signatures
Set type: small molecule perturbation
Association: gene-small molecule perturbation associations by differential expression of gene following small molecule perturbation
Measurement: gene expression by L1000 assay

iq 1.2 um perturbation at 24 h in HEPG2 (Carcinogenome)

Increased expression (27):
PNKP GNAI1 CSK NOTCH1 CLPX CCDC92 P4HTM PAF1 FZD7 VGLL4 MOK SORBS3 ZFP36 LAGE3 IKBKE CHEK2 GATA3 CGRRF1 FSD1 JPT2 PDLIM1 DCUN1D4 BIRC2 PLS3 CHN1
COMMD8 LCN2

Decreased expression (23):
IDH1, TARBP1, CCNB2, ZNF586, DHRS7, ST6GALNAC2, HSD17B11, CCDC86, TLCD3A, GNAS, WDR7, LDHD, KDM3A, PECR, MRPS2, TSEN2, HYOU1, EIF5, HMG20B, ASAH1, PAEP, DCK, MAP4K4
